Gene set: HESX1
Species: Homo sapiens
Database: Harmonizome dataset CM4AI KOLF21J CRISPRi Gene Perturbation Atlas
Description: HESX homeobox 1. This gene encodes a conserved homeobox protein that is a transcriptional repressor in the developing forebrain and pituitary gland. Mutations in this gene are associated with septooptic dysplasia, HESX1-related growth hormone deficiency, and combined pituitary hormone deficiency. [provided by RefSeq, Jul 2008] (NCBI Entrez Gene Database, 8820)
Set type: gene perturbation
Association: gene-gene perturbation associations by differential expression of gene A following perturbation of gene B
Measurement: gene expression by RNA-seq

Increased expression (244):
SPMAP2L EFCC1 NOD2 UPK3B B4GALNT1 ITLN2 FNDC1 CTXN2 CRB1 PTPN22 GCM2 SCG2 SPOCK2 OR52N2 CCDC170 USP50 ZFP92 EPX CLEC12A GOLGA6C FCN1 PIGZ WEE2 ABCC9 IL11RA
LURAP1L COL19A1 OR2A25 SLC22A11 CATSPER2 CD48 VSX2 TUBA3D PRB4 OAS2 PCDHA3 CPNE9 NKX3-1 ACTRT1 RASL10A TNFRSF13B SLC15A5 CEP295NL MRM1 ASB17 NUGGC KCNMB4 SELPLG FHL5 ANKRD34A
POSTN PAX7 OR10A3 DERPC NKAPL GPR52 ADGRE1 KNG1 KLRK1 CELF6 PLIN1 SPINK6 GLUD2 SSTR1 TRPV3 EXOC1L EIF2S3B SLC7A13 ERVW-1 GBP4 GBP6 SOHLH1 SPI1 ELOVL6 PKD2L1
FOXN4 TAF9B IRAG2 MRTFA NOTCH2NLB LOC124906010 FAM246C RHEX SMIM43 AKAIN1 CPHXL FAM236D PLAAT2 BICDL2 KYAT1 KLB ADRB3 ZAR1L STARD6 VCX3A GLIPR1L2 GSC S100G CDKN2C CCR8
MYO6 CCDC92 C10orf67 BEST3 MOV10L1 GC C10orf53 FCMR TSPAN8 VSIG8 GATA6 PARVG MS4A5 CNTN6 DYNAP DLK1 TRHDE ARGFX VAX2 NACA2 ITGBL1 CCL25 KCNK7 NIM1K EDA2R
ADCY7 EFCAB3 THTPA LRRC32 PMP2 CLCNKB LY6G5C SLC28A1 CLCA1 CHRM1 NUTM2A DNAJC22 PRND ZMYND15 KCNC2 CYP2C18 HSPA1L VAV1 ALDH3A1 C1orf105 CASQ1 CNR2 PPP1R27 SLC18A2 GOLGA8M
PHOX2A ITGAM PLA2G12B FCRLB NOX1 SPO11 DRD2 IFNL4 WNT7A CHI3L2 GRIN3A P2RX3 STIM2 MESP1 CHST5 C22orf23 IRX5 MYO1A LCN15 TNFSF4 TECTB DGKQ RNASE6 FXYD3 WFDC13
SPINT4 AVP TAS2R10 DIO3 ADAMTSL5 OR1L8 UBA7 RGPD3 GNG13 LRRIQ4 ABI3BP HBM CRYGC ICAM2 NLRP3 DCAF16 IL17C GALNT5 PGM5 SERPINE3 AFF3 TMEM150C H4C5 CRHR1 KCTD4
MTARC1 SDHAF4 AP1M1 ZNF525 GOLGA8R IDO1 CELA2B RGL2 TRIM41 OTX2 LTN1 LIN52 GSK3B AASDHPPT MCTS1 GARS1 PPM1N H4C6 HTR2B SELENOT COQ3 WHAMM HACL2 NEDD4 ADAMTSL1
MALL DNM3 SEMA5A PSMD10 KCNV2 NLK INSIG1 SP1 PRKCH SNX11 OTUD7B ZBTB18 EDNRB ATP6V1C1 CATSPERT AIG1 C12orf60 OBI1 RNF146

Decreased expression (111):
- MROH8 (maestro heat like repeat family member 8)
- AQP3 (aquaporin 3 (Gill blood group))
- MRGPRF (MAS related GPR family member F)
- PCDH10 (protocadherin 10)
- ILF2 (interleukin enhancer binding factor 2)
- ECEL1 (endothelin converting enzyme like 1)
- TRIM17 (tripartite motif containing 17)
- PCDHGA11 (protocadherin gamma subfamily A, 11)
- CD37 (CD37 molecule)
- ELF1 (E74 like ETS transcription factor 1)
- RBX1 (ring-box 1)
- LOC124904542 (uncharacterized LOC124904542)
- FSTL3 (follistatin like 3)
- TCP11L2 (t-complex 11 like 2)
- PSORS1C2 (psoriasis susceptibility 1 candidate 2)
- CES3 (carboxylesterase 3)
- ZNF470 (zinc finger protein 470)
- ZNF471 (zinc finger protein 471)
- SPDYE6 (speedy/RINGO cell cycle regulator family member E6)
- DCAF12L2 (DDB1 and CUL4 associated factor 12 like 2)
- GOLGA7 (golgin A7)
- INHBC (inhibin subunit beta C)
- NME5 (NME/NM23 family member 5)
- CACNG5 (calcium voltage-gated channel auxiliary subunit gamma 5)
- KCNJ4 (potassium inwardly rectifying channel subfamily J member 4)
- SSTR5 (somatostatin receptor 5)
- ASPN (asporin)
- CDNF (cerebral dopamine neurotrophic factor)
- CORO1C (coronin 1C)
- HGD (homogentisate 1,2-dioxygenase)
- CRY2 (cryptochrome circadian regulator 2)
- PFDN1 (prefoldin subunit 1)
- TMEM82 (transmembrane protein 82)
- NXPH3 (neurexophilin 3)
- CYTIP (cytohesin 1 interacting protein)
- NACAD (NAC alpha domain containing)
- LBHD1 (LBH domain containing 1)
- AMIGO1 (adhesion molecule with Ig like domain 1)
- NRIP2 (nuclear receptor interacting protein 2)
- SPRED3 (sprouty related EVH1 domain containing 3)
- ITGB1 (integrin subunit beta 1)
- EPOP (elongin BC and polycomb repressive complex 2 associated protein)
- SMIM17 (small integral membrane protein 17)
- FLACC1 (flagellum associated containing coiled-coil domains 1)
- FNDC11 (fibronectin type III domain containing 11)
- DOCK2 (dedicator of cytokinesis 2)
- WDR18 (WD repeat domain 18)
- H3C4 (H3 clustered histone 4)
- KCNA3 (potassium voltage-gated channel subfamily A member 3)
- H3-7 (H3.7 histone (putative))
- GOLGA8K (golgin A8 family member K)
- RCAN3 (regulator of calcineurin 3)
- LSMEM1 (leucine rich single-pass membrane protein 1)
- CERKL (CERK like autophagy regulator)
- RAD51AP1 (RAD51 associated protein 1)
- DEPDC7 (DEP domain containing 7)
- GHRHR (growth hormone releasing hormone receptor)
- HAL (histidine ammonia-lyase)
- HTR3E (5-hydroxytryptamine receptor 3E)
- NPHS1 (NPHS1 adhesion molecule, nephrin)
- IFIT1B (interferon induced protein with tetratricopeptide repeats 1B)
- ENTPD8 (ectonucleoside triphosphate diphosphohydrolase 8)
- KIF5C (kinesin family member 5C)
- LTB4R (leukotriene B4 receptor)
- IL15RA (interleukin 15 receptor subunit alpha)
- RUMY3 (RUMY family member 3)
- LRRC23 (leucine rich repeat containing 23)
- RNF113A (ring finger protein 113A)
- SCN1A (sodium voltage-gated channel alpha subunit 1)
- WDR62 (WD repeat domain 62)
- PPARG (peroxisome proliferator activated receptor gamma)
- CLIC1 (CLIC family member 1)
- AGGF1 (angiogenic factor with G-patch and FHA domains 1)
- SMURF1 (SMAD specific E3 ubiquitin protein ligase 1)
- IQANK1 (IQ motif and ankyrin repeat containing 1)
- PURB (purine rich element binding protein B)
- CZIB (CXXC motif containing zinc binding protein)
- PYGO1 (pygopus family PHD finger 1)
- FBXO5 (F-box protein 5)
- SHOC2 (SHOC2 leucine rich repeat scaffold protein)
- ARHGDIA (Rho GDP dissociation inhibitor alpha)
- BOLA1 (bolA family member 1)
- MFAP1 (microfibril associated protein 1)
- ATF6B (activating transcription factor 6 beta)
- TINAGL1 (tubulointerstitial nephritis antigen like 1)
- ELN (elastin)
- EHD1 (EH domain containing 1)
- THRAP3 (thyroid hormone receptor associated protein 3)
- IRAK1 (interleukin 1 receptor associated kinase 1)
- FMO5 (flavin containing dimethylaniline monoxygenase 5)
- MAP4K2 (mitogen-activated protein kinase kinase kinase kinase 2)
- PRKCSH (PRKCSH beta subunit of glucosidase II)
- ZDHHC24 (zDHHC palmitoyltransferase 24)
- THEM6 (thioesterase superfamily member 6)
- SEC22C (SEC22 homolog C, vesicle trafficking protein)
- HESX1 (HESX homeobox 1)
- KIF23 (kinesin family member 23)
- PKD1L3 (polycystin 1 like 3, transient receptor potential channel interacting)
- SALL2 (spalt like transcription factor 2)
- POMP (proteasome maturation protein)
- EEF1AKMT3 (EEF1A lysine methyltransferase 3)
- ECH1 (enoyl-CoA hydratase 1)
- SRR (serine racemase)
- MLH3 (mutL homolog 3)
- ATF6 (activating transcription factor 6)
- LEMD2 (LEM domain nuclear envelope protein 2)
- HNRNPU (heterogeneous nuclear ribonucleoprotein U)
- ZNF786 (zinc finger protein 786)
- TMEM37 (transmembrane protein 37)
- SLC35F6 (solute carrier family 35 member F6)
- SBSPON (somatomedin B and thrombospondin type 1 domain containing)
